Organism: Homo sapiens
Source: CM4AI KOLF21J CRISPRi Gene Perturbation Atlas, Harmonizome

Up-regulated genes (232):
ABHD10, ACSL5, ADAM7, ADAP1, ADGRG3, AGR2, AIRE, AJM1, ALDOB, ALOX15B, AMER3, AMIGO3, ANGPTL3, ANO3, ANXA3, ART1, B3GALT2, B3GNT9, BHLHA9, BMX, BOD1L1, BTBD19, BTNL9, C15orf62, C1QTNF12,
C6orf58, CA1, CA9, CAPN9, CAPZB, CARD18, CASP5, CCN6, CD300A, CDC20B, CDKN3, CHRFAM7A, CHTOP, CLCNKB, CLDN14, CLDN2, CORIN, CPLX3, CRTAM, CRYZL1, CTXND1, CX3CL1, CYP1A1, DAPL1, DCLK1,
DDX28, DDX47, DLX3, DNAI2, DPPA3, EGFLAM, EOMES, EPPIN, ERGIC1, ERRFI1, EVPLL, EXOC1L, EXTL1, FAM133B, FAM167B, FAM20B, FAM237B, FGF4, FMO2, FOLR1, FPR1, FSCN2, FYB2, GABRA6, GAD1,
GBA3, GBX1, GGCX, GHRHR, GJA5, GJA9, GNA15, GNG8, GNGT2, GP1BB, GPR78, GRIN2C, GRIN3B, GRP, GRXCR2, HAPLN2, HCN2, HCRTR1, HES3, HHATL, HLA-DMB, HS3ST6, HTD2, IBSP, ICOSLG,
IMPG2, IQCJ, ITGB8, ITPKA, KCND1, KCNK15, KCNK4, KIF12, KRT23, KYNU, LAMB3, LAMB4, LCN12, LCN15, LGALS7B, LIME1, LITAFD, LOC107986837, LPO, LRRC63, LYG1, MLANA, MS4A4E, MS4A5, MST1,
MTSS1, MTURN, MUSTN1, MYL5, MYPN, NCKAP1L, NEK1, NOG, NRG4, NRROS, NT5C1A, NUS1, NUTM2A, NWD1, OFD1, OR10A2, OR2AG2, OTOF, PARP10, PCARE, PCDHA5, PCDHA6, PCDHB6, PCDHGB1, PCP4L1,
PDCD1, PDE6A, PGR, PLA2G4D, PLAA, POF1B, PPP1R3G, PPP1R42, PRPH, PRR29, PRR35, PTCRA, PTGS1, RASA1, RASL12, RBBP8NL, RBM15, RGS8, RHBG, RIC8B, RLN3, RS1, RTBDN, RTN4RL1, S100G,
SCGB1A1, SEC14L3, SELENOW, SERTM1, SFT2D2, SFTPB, SLC14A1, SLC16A11, SLC16A6, SLC25A41, SLC9A3, SLFN14, SMIM45, SNX9, SPATA4, SPATA46, SPATS1, SPDEF, SPINK6, SPINT4, SPMAP2L, SQOR, TAS2R13, TBL1XR1, TBPL2,
TBX10, TECTA, TEKT5, TEX52, THPO, TIMP4, TMEM204, TMEM225B, TMEM235, TMPRSS11D, TNFRSF19, TNS4, TOR1AIP2, TPTE, TTC29, TTC39B, TTR, UCP3, UNC5A, USH1G, USP24, UTS2B, VASP, VPS26C, WDR64,
WDR87, ZIC1, ZNF136, ZNF597, ZNF747, ZNF837, ZNG1B

Silenced gene: CHST10
